Organism: Rattus norvegicus
Source: Enrichr library DrugMatrix
Set type: genes differentially expressed in rat or human cells and tissues after a compound
Resource: https://ntp.niehs.nih.gov/drugmatrix/

Up-regulated or higher (302):
Nr1d2, Psma1, Txnip, Acsl4, Mat2b, Slc7a9, Sar1b, Sccpdh, Agxt2, Mrps31, Mrps7, Rnf5, Hspa5, Pgrmc1, Dnaja2, Sec11a, Sdcbp, Spsb1, Srxn1, Kynu, Pccb, Nr0b2, Pck1, Aldh6a1, RGD1564906,
Eci3, Glul, Klf15, Usp2, Mgll, Cyb5a, Idh3g, Itprid2, Slc6a18, Retsat, Cops9, Folr1, Ctsf, Cldn3, Hmga2, Aadat, Cd63, Atp6v1c1, G6pc1, Jade1, Gstp1, Emc3, Gldc, Eif2s1, Kmo,
Ndel1, Gars1, Etf1, Gpx3, Adh1c, Slc4a4, Echs1, Acox1, Hprt1, Larp4b, Zbtb7a, Psmc2, Pcbp4, Kcna2, Ddi2, Ppp2ca, Upb1, Hspa8, Gda, Pex11a, Klf9, Macrod1, Id1, Lyplal1, Rbp1,
Napa, Cyp2e1, Akr1a1, Gstt1, Ephx2, Rhoa, Pyroxd2, Rdh16, Slc22a18, Tns1, Xylb, LOC120101643, Nipsnap1, Naxd, Acsm2, Fhl1, Slc2a2, Rhoc, Pbld1, Ppcs, Slc49a4, UGT1A6, Rida, Pgap6, Igfbp3,
Lamp2, Eif3g, Kgd4, Odc1, Ugdh, Fcf1, Sult1c2a, Numb, Clp1, Acaa1b, Pecr, Cpt1a, Ube2b, Arl1, Cdc42, Epcam, Stradb, Rarres2, Slc13a2, Wbp2, Ubqln1, Osbpl9, Nat8f3, Olfml1, Cpq,
Herpud1, Suclg1, Slc22a12, Rpl23, Cert1, Psma4, Ctsl, Cideb, Maf, Prps1, Id3, Nit1, Slc37a4, Eif5, Decr1, Slc17a5, Sdhb, Khk, Nme4, Ednrb, Pmvk, Prelid1, Bach1, Slc48a1, Slc3a2,
Selenop, Cxcl11, Hand1, Ephx1, Dnajb9, Adi1, Tmlhe, Fmo5, Atp1b1, Pnpla2, Prdx1, Tmem252, Smim14, Papss2, Mgst1, Fgl2, Glyatl2, RT1-DMb, Tmem205, Gstt3, Hadh, Csrp1, Rmdn3, Ivd, Rnf181,
Hadhb, Nedd4l, Sec23b, Tsc22d4, Vnn1, Dcn, Luc7l2, Fth1, Pfdn2, Canx, Akr7a3, Dynll2, Tnfrsf12a, Abhd14b, Gramd1b, Hmox1, Dhtkd1, Ldhd, Rraga, Rps3a, Mmp11, Vps51, Prodh1, Ccng1, Tmem150a,
Ldhb, Plpbp, Gstm1, Gsta3, Gdf15, Bzw1, Anp32e, Vps29, Bhlhe41, Elovl1, Tst, Wdfy1, Lamp1, LOC103690178, Cubn, Kdelr1, Cp, Rheb, Coprs, Manf, Cipc, Slc38a3, Minpp1, Adtrp, C13h1orf115, Rnf19a,
Pdk2, Ethe1, Ntmt1, Hnrnpa1, Fmo1, Ndufb11, Timm17a, Hacl1, Pkp2, Aifm1, Mif, Hpn, Spp2, Cndp1, Kti12, Acaa2, Fkbp5, Nme3, Tnfsf12, Abcc4, Pxmp4, Haao, Smad4, Slc25a25, Mrps18b,
Ezr, Anp32a, Mgp, Coa5, Apoe, Ube2z, Rhog, RGD1563521, Cib1, Ppfia4, Higd2a, Etnk1, Zfp354a, Gsta2, Prxl2b, Ddc, Rpl12, Uso1, Gnmt, Mrpl43, Slc7a7, LOC679725, Dnttip2, Ciapin1, Tacr1,
Bdh2, Aspg, Txn1, Abcb6, Nqo1, Iah1, Ankrd37, Sdhd, Cyp4a8, Plac8, RT1-Da, Cldn7, Uxt, Pigr, Eps8, Psmd6, Grhpr, Selenbp1, Slc27a2, Palm2akap2, Macir, Exosc5, Dab2ip, Snx5, Thnsl2,
Ehhadh

Down-regulated or lower (298):
Aspa, Apcs, Ldha, Nrep, Anapc5, Skap2, Stmp1, Hao2, Pcolce, Lrp2, Tm9sf2, Nedd4, Tpt1, Rpl39, Tmed2, Slc25a30, Fh, Tspan3, Dpp4, Hbs1l, Septin4, Shisa5, Anxa5, Mal2, Bkgd,
Slc38a2, Atp5mc3, Atp5f1d, Dock8, Tubb5, Calm2, Pfdn5, Acy1, Bnip3l, Chchd3, Btf3, Hnmt, Atp5f1a, Bsg, Pgam1, Eef2, Bri3, Psme2, Fbln5, Actr10, Mpnd, Emc10, PTHR1, Cuta, Osgin1,
Gpm6a, Hnrnpm, Slc45a3, Rbbp7, Psmc1, Oplah, Park7, Itm2c, Vegfa, Slc7a12, Calb1, Ndfip1, Ninj1, Nid2, Cfl1, Atrnl1, Fgf9, Pcbp1, Dcakd, Wdr13, Espn, Isyna1, H1f0, Urod, Ndrg1,
Crtap, LOC100910973, Sod1, Rps11, Cltc, Rnaset2, Grem1, Tmpo, Slco1a1, Bckdhb, Anpep, Tgm2, Nr2f6, Col6a3, Pklr, Cops2, Lgalsl, Slc19a1, Gc, Nek7, Selenof, Nnt, Eln, Dcxr, Fahd2a,
LOC302085, Sae1, Stt3b, Tsc22d1, Pabir1, Pacc1, Cisd1, Map4k3, Camk2n1, Ctbp1, Mtmr11, Psme1, Mtarc2, Ermp1, Ankmy2, LOC690109, Raly, Cx3cl1, Mdh2, Rpl6, Retreg1, Gucy1b2, Sostdc1, Fam120a, Prc1,
Sert1, Tyrobp, Galnt11, Ankib1, Ybx1, Atf3, Thap4, Ppp1r1a, Mrps23, Tln1, Bmal1, Umod, Mrpl53, Lgals3bp, Slc3a1, Ncbp1, Nptxr, Atp5po, Slc6a12, Psat1, Klhdc8a, Ehd1, Ipmk, C5h1orf210, Zfp36l1,
Cycs, Cggbp1, Ldhal1, P4hb, Egf, Atp5mc2, Spp1, Kiaa1191, Nudt4, Btg2, Tpcn1, Psmd11, Smpd1, Prph, Hnrnpk, Swi5, Aif1, Clcnka, Vdac2, Stk10, Ranbp1, Flna, Plcg1, Slc16a1, Rps6,
Churc1, Comt, Lactb2, Hexa, Atp5mf, RGD1565157, Marcks, Samm50, Lyz2, Cryz, Rnpep, Trappc2, Kank1, Rab17, Snw1, Timm10, Polr2f, Rps15, Sumo3, Notch2, Hk1, Sh2b1, Grn, Hsbp1, Gclc,
Psph, Stard7, Pcca, Mxd4, Tmem14c, Ybx3, Setd3, Dhrs3, Cox5a, Pts, Cltrn, Acss2, Rufy1, Dusp7, Timm8a1, Col6a1, Arl2bp, Tnc, Tff3, Ibsp, Ndufb5, Jtb, Hspa4, Ptpn6, Gatm,
Sephs2, Fos, Ip6k1, Rack1, Nfib, Ahcy, S100a4, Pah, Ctsh, Akt1, Tmem50a, Pnrc1, Alas2, Slc22a2, Atp5f1c, Pgcka1, Irf2bpl, Atp6v1f, Papss1, Atp5mc1, Irf7, Stmn1, Trim35, Smndc1, Atp6v0e2,
Tmem183a, Igfbp5, Sparc, Mrpl41, Cxxc5, Rps19, Nme2, Cxcl12, Hsd11b2, Ppfibp1, Esd, Nomo1, Rrm1, Adora3, Acadm, Acly, Gbe1, Msmo1, Ankrd10, Cdc50a, Vdac3, Rap1gap, Eif4g2, Cox7b, Col4a5,
Plpp3, Fxyd2, Slc25a3, Dstn, Uqcrh, Tmed7, Ankrd13c, Tagln2, Wfdc2, Rps17, Cog2, Defb1, Dnajc9, Tgoln2, Immt, Pdia3, Slco1a8, Ccni, Rpl10, Prdx2, Dnaaf9, Kifc1, Klc1

Gene list: Chlorobenzene-500 mg/kg in CMC-Rat-Kidney-3d
